Gene list: CPC011 VCAP 24H-felbamate-10.0
Species: Homo sapiens
Database: Enrichr library LINCS L1000 Chem Pert
Set type: genes differentially expressed after treatment with a drug or compound
Resource: https://clue.io/

Up-regulated or higher (25):
ADH5 APBA1 APMAP ATF7IP ATP11B BRD3OS CASQ2 CCR1 CDC14B CEP68 CLU CYP2A7 ENPP1 ENSA GPR161 HLA-DRA ME2 NCK2 NUDT9 PROS1 SPAG7 TMEM230 TRAPPC6A ZNF493 ZNF586

Down-regulated or lower (15):
CDK19 AKT1 PRR14 EID1 REEP5 HEMK1 SMNDC1 MAPRE3 BCAT2 CDKN2D PAK4 C6orf62 LHCGR TAF6 BTF3P11
